Set: MET KNOCKOUT MOUSE GSE8747 SAMPLE 2005
Species: Mus musculus
Database: KEA3, kinase perturbations GEO library
Content: genes that change after a single kinase is perturbed (GEO study)

Genes (227):
Slc4a10 Jph1 Klhl31 Oacyl Lrriq4 Tac4 Prl2a1 Or1aa2 Sgo2a Dsg1a Krt76 Hoxa11 Osr1 Vmn1r202 Tmprss15 Rtn4r Glt8d2 Cnnm4 Ddx28 Or10p21 Krtap4-7 Dspp Tmed11 Trpc4 Naa35
Vmn1r53 Prr27 Lrit2 Syt17 Ccr1 LOC666238 Lrtm1 Or8k17 Alkbh4 Ngdn OTTMUSG00000016703 Or10ak13 Nlgn1 Pitx3 Or4k42 Nat8f5 Prl3d1 Lax1 Zfp3 Ankrd7 Slco6b1 Igkv13-76 Zfp622 Calcoco2 Shprh
Or1o3 LOC630296 Corin Tmem98 Or2l13b Or5h17 Cfap61 Cyp4a10 Pramel3e Prl3b1 Prss35 C130023O10Rik Or6c208 Or2at4 Gabra4 Zbtb3 Or4e2 Tnfrsf13b Or5p68 Pabpc5 Or8g53 Abcc12 Oosp1 Trim25 Olfr197
Igkv3-3 Gm10413 Krtap14 H1f3 Brca2 Rp1 Dpysl3 Ccr3 Bnc1 LOC667386 Aoah Scel Mtrf1l Or4f60 Aebp2 Prl8a6 Hamp2 Trap1a Tmeff2 Spef2 Or9a7 Or5d43 Or6c65 Or10h1b Gpr4
Gata1 Mageb2 Kcnmb1 Gli1 Tbc1d23 Slitrk3 Adam2 Anxa10 Cadps Magea9 Ccdc158 Pcdhb17 Slc7a13 Fgf5 Tcstv3 BC050092 Dlx5 Krtap3-2 Myf5 Gzmn Gpr183 Prnd Atp8b2 Tlx1 Mettl21a
Apol8 Gfral Tmprss11f Cacna2d1 Efcab11 Or4c112 Zfp606 Lrrn4 Ssxb13 Tmem215 Qsox2 Mmp1a Or4x13 Cyp2ab1 Gfi1b Arhgef19 Ptchd3 Wasf3 Or52n2 Ano9 Gata3 Asns P2ry10b Ighg2c Ctsq
Or10d1 Igkv13-82 Fastkd2 Serpinb9f Wee2 Cyp4a14 Glra4 Pramel48 Slc7a15 Or51b6b Gm5089 Or51ag1 Dhrs2 Htr1b Oprm1 Coch Igkv3-12 Prr23a3 Oat Dusp21 Vmn1r220 Tpbpa Lingo2 Utp20 Or56b35
Rcn2 N28178 Sycp3 Stfa2 Fbxo5 Ror2 Igkv4-56 A830018L16Rik Emx2 BC030476 Lrriq3 Lce1a1 Ahr S1pr4 Ndnf Or5l13 D830030K20Rik Mex3b Or5j3 Terb1 Or5w8 Zfp239 H2-T13 Igfbp1 Lad1
E130119H09Rik Oas1b Ca15 Cckar Btn2a2 Hnf1a Tmem154 Trim16 Or10d4c Or6c76 LOC677567 Or4c29 Catsperg2 Tspyl4 4930519F24Rik Slfn3 Vmn1r81 Stra8 Or6c214 Smpx Lhx4 Aph1c Ndrg1 Lypd11 Gk2
Serpinb11 Sct
